# Smad4 Chondrocyte Hypertrophy Runx2 GSE113936 1

Organism: Mus musculus
Source: Enrichr library RNAseq Automatic GEO Signatures Mouse
Set type: genes differentially expressed between conditions of a GEO RNA-seq study

Up-regulated or higher (250):
2310009B15Rik 4931440P22Rik Abhd17a Ackr1 Acot12 Adarb2 Adprs Aifm3 Alkbh6 Als2cl Ano4 Hap1 Aprt Arhgap8 Arhgap9 Ascc1 Aspscr1 Atg101 Atp13a2 Atxn7l2 Bbc3 BC003965 Bmp2 Bmp4 CAAA01147332.1
Cacnb3 Cadm4 Camsap3 Cbarp Cbln4 Ccdc125 Ccdc13 Ccdc181 Ccdc85b Ccdc92 Cdh8 Cdpf1 Cfp Chchd1 Cmtm8 Cnih2 Cog8 Coq8b Cox19 Crlf1 Ctsh Cuedc2 Dalrd3 Dcp1b Ddx3y
Depp1 Dlx2 Dnase1l2 Dusp28 Dync2i2 E4f1 Eepd1 Eif2s3y Endog Epn3 Erhrt-ps Fam117a Fam13c Fam193b Fam89b Fbxl15 Fbxl6 Fbxw4 Fcho1 Fdx1 Fgf1 Fgf17 Fgf18 Fibp Frat2
Gal3st3 Gdf1 Gfra3 Gm10163 Gm10221 Gm10335 Gm10638 GM11518 Gm11868 Gm12191 Gm13233 Gm13456 Gm13841 Gm15501 Gm15710 Gm20521 Gm20547 Gm20605 GM20671 Gm20683 Gm3512 Gm3629 Gm4332 GM45233 Gm5617
Gm5879 Gm6548 Gm7972 Gm8210 Gnpda1 Grik5 Gtf2ird2 H2bc21 Ppox Hdac11 Hes6 Hgh1 Hoxb7 Hpcal1 Hsdl1 Ier5 Imp3 Il11ra2 Il5ra Irx3 Iscu Kcns2 Kdm5d Kyat1 Lage3
Lgi3 Lrrc24 Lrrc45 Lrrc73 Lsr Macrod2 Mapk15 Mapk8ip1 Mcat Mcrip1 Mea1 Megf6 Mesp2 Mettl26 Mgat4b Mpst Mroh1 Mrps24 Msantd2 Mup9 Mus81 Myod1 Nanos3 Ncbp2as2 Ndufa13
Ndufs7 Nherf2 Nicol1 Nop53 Nr1h2 Nr2f6 Nrtn Nudt16l1 Nxnl2 Pacsin1 Pdcd7 Pde1b Pex26 Pgls Phkg2 Phyhip Pip4p1 Pitx1 Pitx3 Plk5 Pnpla2 Pnrc1 Polr2j Pop7 Rab24
Rab33a Ralgps1 Reep4 Rgl2 Rgma Rhod Rhpn2 Rimkla Rnf208 Rogdi RP23-108H19.3 RP23-179K7.3 RP24-459A4.4 Rpl10a-ps1 Rpl28-ps1 Rpl36 Rpl36-ps12 Rps4l Rps6kb2 Rtn4r Sac3d1 Scand1 Selenbp1 Sema3f Sema4f
Sema6c Serhl Sfrp2 Sh3glb2 Sir2l1 Slain1 Slc16a11 Slc25a39 Slc2a8 Slc39a3 Slc66a2 Smarcd2 Spata31f1d Spdef Spef1 Spint2 Ssu2 Syt5 T Tacr3 Tbcc Tle5 Tmc8 Tmed4 Tmem237
Tmem25 Tmem53 Tmem59l Tmem91 Trappc2b Trim17 Trim8 Trmt10b Tspoap1 Tubb4a Twist1 Ubxn6 Uty Vps37d Vps51 Vsig2 Wfikkn2 Yjefn3 Zap70 Zbtb45 Zfp467 Zfp503 Zfp511 Zmat4 Znhit2

Down-regulated or lower (250):
2310034G01Rik, 4933428G20Rik, 9430038I01Rik, Adam10, Adam23, Adamts19, Aldh1l2, Alpk2, Amd2, Amer1, Ankfn1, Appl1, Arcn1, Arhgap32, Ascl4, Atp13a3, Bcat1, Bco1, Bloc1s2-ps, Bmp5, Bmper, Bmpr1b, Bmpr2, Bnip3, Cald1,
Cask, Ccdc63, Ccl27al, Cd160, Cd276, Chst11, Chst3, Chsy1, Clcn5, Clxn, Cnot6l, Cox4i2, Crispld1, CT868723.1, Daam2, Ddi2, Ddr2, Diaph3, Dipk2a, Dkk1, Dlc1, Dlx5, Dmtf1, Dpp8, Edem3,
Elapor2, Ero1a, Esm1, Fam20b, Fam221b, Fgf13, Fgfr3, Foxn2, Frmpd3, Frs2, Fut9, Gabra2, Gabrp, Gata6, Gemin4, Gfpt1, Gfpt2, Gls2, Gm10045, Cycs, Gm10268, Gm10647, Gm10988, Gm11839, Gm12161,
Gm12816, Gm13736, Gm14296, Gm14410, Gm15459, Gm18294, Gm20541, GM21958, Gm2541, Gm2606, GM28038, Gm3667, Gm3695, Gm38317, Gm4034, Gm42857, Gm43064, Gm43191, Gm5564, Gm6356, Gm6645, Gm7496, Gm7729, Gm7902, Gm8356,
Gm8615, Gm8991, Gm9104, Gm9790, Gnaq, Gpc6, Gpr26, Gsta3, H2ac4, H2bc24, H4c18, Hal, Hdlbp, Hp, Hspd1-ps3, Hykk, Ibtk, Id2, Ido2, Ifi44, Inpp4b, Irf5, Jak2, Kif1b, Klf7,
Lats1, Lifr, Lims1, Lpp, Lrrc2, Lrrc75b, Lrrc8c, Lysmd3, Map7d3, Marchf4, Mas1, Mcmdc2, Meox1, Metap1d, Msn, mt-Nd4, mt-Nd4l, Mtcp1, Myo1e, Myo9a, Nectin3, Neil3, Nin, Nphp3, Nr4a3,
Nrip1, Nufip2, Id3, Otor, P2ry1, Pak3, Pakap, Pcdh7, Pcdha4, Pcolce2, Pde4dip, Pde5a, Peg3, Phlda2, Phldb2, Pi4k2b, Pirt, Pja2, Plcb1, Plod2, Ppfibp1, Prkab2, Prrc1, Psenen-ps, Ptch1,
Pus7, Pxylp1, Rabgap1l, Rap1gds1, Rbm20, Rdh1, Rgs20, Rock2, RP23-74O12.6, Rpl19-ps11, Rpl30-ps9, Rtl4, Runx2, Scarb2, Selenbp2, Selenoi, Sez6, Sh2d4b, Slc10a2, Slc13a1, Slc16a3, Slc16a7, Slc18a1, Slc25a24, Slc26a2,
Slc31a1, Slc35d1, Slc35e1, Slc43a3, Smad4, Smad9, Smco1, Snai2, Snap91, Sntg2, Sobp, Sox6, Spata31f1a, Srgap2, Stard4, Stk17b, Stk26, Stt3a, Syn1, Tacc1, Tbc1d4, Tgfa, Tmem26, Tmem47, Tmem97,
Tmprss11g, Trim14, Trim5, Trpc1, Tspan2, Ttc39b, Ugdh, Usp17la, Washc4, Wnk4, Wwp2, Ypel2, Zbed6, Zbtb25, Zc3h12d, Zdbf2, Zfp1003, Zfp119b, Zfp275, Zfp9, Zfp949, Zfp965, Zfp966, Zfp97, Zfp973

Study: GSE113936
